palmatine-chloride
Homo sapiens, Harmonizome dataset LINCS L1000 CMAP Chemical Perturbation Consensus Signatures

Set type: small molecule perturbation
Association: gene-small molecule associations by differential expression of gene following small molecule perturbation
Measurement: gene expression by L1000 assay

Increased expression (201):
CCHCR1, PCK2, ISYNA1, AGPAT1, COPS6, DDX56, SDF4, TRMT2A, TAFAZZIN, COASY, TMED1, RPA2, H2AC14, CBS, ADGRB2, TRAPPC9, SIL1, OGDH, MCRS1, DCAF1, SLC2A11, LMAN2, NTS, PBX2P1, LMNB2,
NELFE, SNRPA, XRCC1, RHOT2, LY6E, IFT122, ACADVL, ENO3, PSMD1, PTPRF, FANCC, POLM, SEMA7A, BLTP2, POR, SPAG7, H2BC9, PIDD1, KCNE2, POLD2, WDR13, NUDC, DNAJC7, G6PC3, HCFC1,
ECI1, DNM1, TUBGCP2, CD300C, POLA2, TCIRG1, FASTK, SUGP1, CBY1, POLD1, ZNF467, NAXD, GNRHR, SH2D2A, CTDNEP1, GMIP, TOP3B, ACTR1B, ADRM1, TNNT1, IGFBP3, SIGLEC9, TPX2, STYXL1, RAB26,
INTS1, PRKCSH, MLST8, UTS2, SHMT2, ARL6IP4, ST3GAL2, TMEM39B, SLC25A1, ABCB8, PRR14, SNTA1, SMG9, ZNF219, UGGT1, STMN3, PTPA, MARS1, PDE1B, FASTKD4, FUZ, PSMB6, ZBTB17, DNPH1, DNAL4,
SECTM1, SSTR4, NTHL1, TUBB1, PSMC3, ATXN8OS, CXCR5, EPB41, VARS1, H2AC13, TOR3A, FCER1A, CYP2F1, ZDHHC4, TYMP, U2AF1, H2BC17, TAPBP, GPR132, ATXN2L, WDR46, RUVBL1, VPS35L, FCGRT, IFT38,
BRD3OS, C1orf35, HOXB9, WNT6, MRPS34, PCDHGB4, GTF2H4, GANAB, NEB, YKT6, IL23A, FKBP10, FKBP9, NUDCD3, TNPO3, OTUB1, SLC25A11, NBAS, ESPL1, PTMS, GNAZ, PSAP, MMS19, TPSAB1, GSS,
CCS, PPIL2, CBX8, NRSN2, E4F1, SMARCB1, PRPF6, KLHL22, ETHE1, THBS3, HIRIP3, SLC25A21, DTNB, MMP15, EHBP1L1, GALT, LIPF, PCDHGB6, FLOT2, CSNK2B, CIB2, EPHB1, LHX3, LFNG, GUCY1B2,
AGBL2, ZBTB48, MED15, DXO, RGL2, RAB13, UBXN6, BSCL2, SLC4A10, MRPL28, CLN6, ELOA2, HCFC1R1, INPPL1, ACP2, ADRA1B, NTN3, OLIG2, MS4A2, NUCB2, HMGCL, FAF1, RNF2, CDT1, COX6A2,
BIRC5

Decreased expression (208):
RAP1A, TSC22D2, BCL10, ZZZ3, PUM2, DENR, NAA50, GMNN, MYL12B, TRIB1, GLS, VAPA, N4BP1, PANK3, GOLPH3, EIF1AX, MTMR9, ACTR2, UBE2B, CKS2, ATMIN, USP32P2, BAG5, CHSY1, SLC25A32,
RPS6KA3, VEZF1, HADHB, G3BP1, LINC00667, F2RL1, SMC3, AP5M1, SHOC2, NUP153, TDG, MGAT2, MEX3C, TAF2, MAPK1IP1L, SMNDC1, ZNF267, DNAJB1, PPM1A, CHD1, EGR1, TSLIG3A, ZNF706, UBE2D1, JMJD1C,
C1D, ISCA1, HIF1A, ACBD3, KCTD9, TFB2M, PPM1B, SGPL1, RB1CC1, DUSP7, DDX5, SIAH1, OTUD4, PIK3C2A, RAP2B, BICD1, EDIL3, SUMO4, BMAL1, ZBTB11, YTHDF3, KLF10, MAP4K3, RNF19A, DAAM1,
LYPLA1, DHX15, PPP4R1, TAB2, KCNK1, UBE2N, E2F3, PSMD12, CLINT1, TFAM, TM4SF1, CSGALNACT2, XPO7, ARF6, RAB5A, CHORDC1, CALD1, GFPT2, LAMC2, MYL12A, ABI1, RABGGTB, PAIP1, RNF138, POLR2K,
VPS13A, USP33, LMCD1, ATP6V1G1, SNRPG, PSMG2, LRRC40, DACT1, ATP8A1, SMURF2, DCN, UTP3, HIPK1, HSPA1A, RALBP1, TSPYL4, TTR, BCAS2, SUPT7L, KHDRBS3, MFHAS1, EGR2, TCIM, SLC25A46, PPP2R2A,
MSH6, AZIN1, SGMS1, WDR3, RAD17, RDH11, ENC1, OGG1, WDR47, RAB7A, C7, MBIP, DR1, SS18L1, PHLDA2, AVIL, COIL, SAMD4A, ARID4A, CLDN10, UBXN2B, CLDN16, PAPOLA, SOCS5, TAF4,
PLAU, PLXNC1, RPP40, NRBF2, PPP2CA, SLBP, TBPL1, RNF11, CCNA2, CDC42EP3, UBE3A, MAK16, MAPK6, DPYSL3, SEH1L, CLK4, ARGLU1, FAM3C, PDZRN3, ZNF292, C5orf22, MMD, SERINC5, UBE2E1, RIOX2,
SNRNP27, CDYL, SPINK1, NEK7, FZD6, PDCL, WASL, RAD21, DNAJC6, ACTL6A, SMC5, NOL11, CHIC2, HS3ST3A1, CDH2, EDNRB, PDP1, CCDC6, PLIN4, TMEM184C, EEF1E1, IMPA1, OSMR, NOAZFP, RAP1B,
TSPYL1, RORA, HECA, FLCN, PPP1CC, CAPZA1, FAM13B, STRN3
